Organism: Homo sapiens
Source: Harmonizome dataset CM4AI KOLF21J CRISPRi Gene Perturbation Atlas
Set type: gene perturbation
Association: gene-gene perturbation associations by differential expression of gene A following perturbation of gene B
Measurement: gene expression by RNA-seq

Increased expression (199):
KISS1, LAIR1, CTSE, SLCO1C1, CSNK2A2IP, PRRT4, CFAP45, DCAF4L1, CSTL1, OIT3, C20orf144, GJD2, VWC2L, PRDM12, DNAAF6, HBG2, GAD1, PLA2G5, CHTF8, TTC22, KCNIP3, H2BK1, MS4A6E, ZNF467, PRODH2,
PCDHGB3, PLEKHG7, SRPX2, CYP2E1, CELF6, MAP3K7CL, LILRA6, CFHR3, ZACN, HBA2, RASSF10, GALR2, SETSIP, TMEM121, SPDYE11, ACVRL1, CD68, HTRA4, TNS4, DEFB124, NOTUM, MYOM3, MYOM2, ASPA, ASB12,
PAX9, IL5RA, BLK, LRRC52, RGS9BP, CYP4F8, OR51M1, ZNF705D, HTR3C, ABCA8, SLC22A8, PRDM6, HNF1A, APOBEC3A, SMLR1, H3C13, CCDC187, LORICRIN, FAM240B, MYH6, ZNF229, FMOD, PDC, LTK, TINAG,
LIX1, OR8D4, C3orf80, IL31RA, ERVFRD-1, NKX2-6, PCDHA8, SLC35D3, SH3TC1, C1QTNF9, PTH, C6, C9, RBM48, CELA2A, EXOC3L4, RASAL3, PRR18, SLC9A4, HMX3, PTPN20, OLFML1, MKRN3, NOX1, CXCR3,
CDC20B, FNDC9, PCDHGB4, DYTN, OR9Q1, CMTM5, HCAR1, DAW1, TRIM29, CDH17, HAVCR1, ITGB7, ZNF843, EGR2, COL6A5, TG, MUC13, DRD1, ZC3H12D, EPHA5, ALDH3B2, CBX4, ISL2, NTN5, IHH,
DDX53, TMEM156, OR10G3, KCNA1, LRRN4, OR13G1, TMEM88, AOC1, CD8B, CACNG3, WNK4, CASQ1, CLEC18A, GALNTL5, MS4A6A, NKX6-1, PGR, GCGR, AOC3, NUTM2D, PLGLB2, GH1, CWF19L2, DNAJC28, C1QL2,
ASCL5, TBC1D25, KCTD11, CYRIB, FSBP, SPATA6, AMFR, MCM10, TSN, ABCB9, OCIAD2, GNA11, ARL13B, CNP, SLC9A5, ZBTB3, NIN, RNPS1, PDGFB, VCX3B, KCNA7, NSG2, HESX1, LMBRD1, TXN,
TRABD2B, SLC22A23, HMGN5, OR4D1, GPR108, MRFAP1L1, C21orf91, MED13, LRRC66, PHTF1, SMPD2, PRNP, CAMK2N2, SIN3A, ZNF212, OTP, KIF2C, SCRN2, SLC35F5, TMEFF1, SHKBP1, EFHD1, HSPA4, CYTH3

Decreased expression (105):
SLC52A1, MYL11, IFIT2, ADH4, NOTO, PROC, CD8A, WBP2NL, ACTR3C, FGF21, SUN3, CHRFAM7A, TTLL13, EPOP, ABCA9, RNF113B, CIITA, SLC22A16, TRIM73, RGL4, ERAS, DHCR24, FAM43B, SENP7, CD48,
LEP, NHLRC1, ALAS2, SPTBN5, SEPTIN12, SAMD5, PCDHGA7, C17orf113, GRIN3A, CNR2, WFDC1, ZBTB7A, EVI2A, LCNL1, GOLGA8N, MYOCOS, DLEU7, LRRC17, RC3H1, ZMYND11, SPDYE2, ARPP19, TM6SF1, CORT, SMIM19,
KLK8, NPY5R, PRDM14, SCUBE2, MRPL15, CCDC196, CDYL, PGAP6, FCHSD2, REDIC1, GALK1, LDB3, PDZRN4, TDRD1, TRIM69, THAP8, PCGF1, ZMYM4, TBCCD1, PLEKHG3, GPATCH2L, SLC44A4, SREBF2, CRTC1, FLT1,
CCDC169, GUCA1B, TMED2, NBPF15, ACMSD, INTS5, RGS11, TMEM184A, DOT1L, SYNDIG1L, CCDC85A, CILP2, PCSK9, KCND2, RAMP1, SGCB, FASTKD2, METTL22, SLC7A10, SMYD2, ZNF140, MATN2, ISOC1, MAP3K9, DCAF8,
ACD, LARGE1, STUM, H4C6, PLCH1

Gene set: NEIL2
nei endonuclease VIII-like 2 (E. coli). NEIL2 belongs to a class of DNA glycosylases homologous to the bacterial Fpg/Nei family. These glycosylases initiate the first step in base excision repair by cleaving bases damaged by reactive oxygen species and introducing a DNA strand break via the associated lyase reaction (Bandaru et al., 2002 [PubMed 12509226])[supplied by OMIM, Mar 2008] (NCBI Entrez Gene Database, 252969)
